# CPC013 MCF7 24H-floxuridine-10.0

Organism: Homo sapiens
Source: Enrichr library LINCS L1000 Chem Pert
Set type: genes differentially expressed after treatment with a drug or compound
Resource: https://clue.io/

Up-regulated or higher (79):
- IL16 (interleukin 16)
- ESR1 (estrogen receptor 1)
- PKLR (pyruvate kinase L/R)
- DGCR6L (DiGeorge syndrome critical region gene 6 like)
- IDUA (alpha-L-iduronidase)
- DTX2 (deltex E3 ubiquitin ligase 2)
- ADH5 (alcohol dehydrogenase 5 (class III), chi polypeptide)
- ARPC2 (actin related protein 2/3 complex subunit 2)
- CRYZ (crystallin zeta)
- CNPPD1 (cyclin Pas1/PHO80 domain containing 1)
- ATP6V0E1 (ATPase H+ transporting V0 subunit e1)
- SH3BP5 (SH3 domain binding protein 5)
- PLEKHH3 (pleckstrin homology, MyTH4 and FERM domain containing H3)
- RPA1 (replication protein A1)
- APOA1 (apolipoprotein A1)
- GOLGA2 (golgin A2)
- CST6 (cystatin E/M)
- CLEC1B (C-type lectin domain family 1 member B)
- FOXL1 (forkhead box L1)
- ZWINT (ZW10 interacting kinetochore protein)
- ALDH1L1 (aldehyde dehydrogenase 1 family member L1)
- NPHS1 (NPHS1 adhesion molecule, nephrin)
- KBTBD2 (kelch repeat and BTB domain containing 2)
- HEBP1 (heme binding protein 1)
- NPEPL1 (aminopeptidase like 1)
- TRIM13 (tripartite motif containing 13)
- RNF19B (ring finger protein 19B)
- ITGA8 (integrin subunit alpha 8)
- ELAVL2 (ELAV like RNA binding protein 2)
- HLF (HLF transcription factor, PAR bZIP family member)
- RPAP1 (RNA polymerase II associated protein 1)
- NOSIP (nitric oxide synthase interacting protein)
- ETV2 (ETS variant transcription factor 2)
- CDKN2A (cyclin dependent kinase inhibitor 2A)
- DDB2 (damage specific DNA binding protein 2)
- CCKAR (cholecystokinin A receptor)
- EDAR (ectodysplasin A receptor)
- PRPF18 (pre-mRNA processing factor 18)
- APMAP (adipocyte plasma membrane associated protein)
- AASS (aminoadipate-semialdehyde synthase)
- NR1H2 (nuclear receptor subfamily 1 group H member 2)
- HLTF (helicase like transcription factor)
- PTK2B (protein tyrosine kinase 2 beta)
- PLPBP (pyridoxal phosphate binding protein)
- HTR3A (5-hydroxytryptamine receptor 3A)
- ATP2B1 (ATPase plasma membrane Ca2+ transporting 1)
- UBQLN2 (ubiquilin 2)
- RREB1 (ras responsive element binding protein 1)
- CAPZA2 (capping actin protein of muscle Z-line subunit alpha 2)
- CDC40 (cell division cycle 40)
- GYS1 (glycogen synthase 1)
- GNL3L (G protein nucleolar 3 like)
- REEP4 (receptor accessory protein 4)
- FBLN1 (fibulin 1)
- OGT (O-linked N-acetylglucosamine (GlcNAc) transferase)
- ENC1 (ectodermal-neural cortex 1)
- IFNW1 (interferon omega 1)
- ABCA5 (ATP binding cassette subfamily A member 5)
- NOP14-AS1 (NOP14 antisense RNA 1)
- CCL19 (C-C motif chemokine ligand 19)
- CCDC177 (coiled-coil domain containing 177)
- IFT122 (intraflagellar transport 122)
- CFH (complement factor H)
- L1CAM (L1 cell adhesion molecule)
- HTR5A (5-hydroxytryptamine receptor 5A)
- LOC100170939
- ARL4A (ARF like GTPase 4A)
- STXBP1 (syntaxin binding protein 1)
- TLE6 (TLE family member 6, subcortical maternal complex member)
- KCNJ12 (potassium inwardly rectifying channel subfamily J member 12)
- CA3 (carbonic anhydrase 3)
- ZWILCH (zwilch kinetochore protein)
- FOXC2 (forkhead box C2)
- KNG1 (kininogen 1)
- WASHC3 (WASH complex subunit 3)
- DICER1 (dicer 1, ribonuclease III)
- LSM14A (LSM14A mRNA processing body assembly factor)
- APEH (acylaminoacyl-peptide hydrolase)
- GDF10 (growth differentiation factor 10)

Down-regulated or lower (49):
AASDHPPT, AGXT, ARF1, ASB1, BABAM2, BAD, C2CD2, CAPNS1, CAPRIN1, CCNC, CD7, CD86, CHD7, CIAO3, CNTLN, COA1, COASY, COBLL1, DAXX, DEGS1, DNAJC9, EGFR, ELAVL1, FBRS, FBXW7,
FKBP4, GFI1B, GNG11, GPRC5B, HCG4, HESX1, HROB, MYL9, NRSN2, OXA1L, OXCT1, PAK4, PIP4K2B, RETREG2, RPN1, STAT5B, TIMM17B, TMCO1, TNIP1, TXNL4B, UBE3C, UFM1, ZNF132, ZNF274
